UNC-0642
Homo sapiens, Harmonizome dataset LINCS L1000 CMAP Chemical Perturbation Consensus Signatures

Set type: small molecule perturbation
Association: gene-small molecule associations by differential expression of gene following small molecule perturbation
Measurement: gene expression by L1000 assay

Increased expression (2):
- ALDOC (aldolase, fructose-bisphosphate C)
- MAP7 (microtubule associated protein 7)

Decreased expression (2):
CASP10, E2F2
